CPC016 HT29 6H-gr 55562 dihydrochloride-10.0
Homo sapiens, Enrichr library LINCS L1000 Chem Pert

Set type: genes differentially expressed after treatment with a drug or compound
Resource: https://clue.io/

Up-regulated or higher (14):
- APOC4 (apolipoprotein C4)
- CBFA2T2 (CBFA2/RUNX1 partner transcriptional co-repressor 2)
- ABL1 (ABL proto-oncogene 1, non-receptor tyrosine kinase)
- NAXD (NAD(P)HX dehydratase)
- ZNF821 (zinc finger protein 821)
- ASGR2 (asialoglycoprotein receptor 2)
- EP400 (E1A binding protein p400)
- NOTCH1 (notch receptor 1)
- CLCN7 (Cl-/H+ antiporter 7)
- DSG2 (desmoglein 2)
- KRT31 (keratin 31)
- BATF (basic leucine zipper ATF-like transcription factor)
- CA12 (carbonic anhydrase 12)
- ALOX5AP (arachidonate 5-lipoxygenase activating protein)

Down-regulated or lower (11):
ADRA1A, CENPC, CEP76, DICER1, DVL1, EML3, HFE, IL16, ISYNA1, NR4A2, PPP1R14B
